Organism: Homo sapiens
Source: Harmonizome dataset LINCS L1000 CMAP CRISPR Knockout Consensus Signatures
Set type: gene perturbation
Association: gene-gene associations by differential expression of gene A following perturbation of gene B
Measurement: gene expression by L1000 assay

Increased expression (250):
KRT14, CTNND1, IFI27, PEG10, HSPA1A, IFIT1, XIC, SLPI, ISG15, KRT15, ATF3, MX1, CX3CL1, HSPH1, SDC4, DUSP2, SUPV3L1, BHLHE41, PTN, PAPSS2, MGLL, SCGB2A2, AZGP1, TICAM1, FXYD5,
ANXA1, KCNJ16, SOX9, OXTR, PBX3, ALCAM, BCAT1, MMP7, IER5, CHAC1, FTH1, MET, FGG, BMP2, GPR137B, PUF60, IFIH1, FGB, RGCC, GLOD4, ADGRG6, DNAJB1, DEFB1, CEBPA, PLK2,
MYOF, TNFAIP3, TFPI2, CD9, EGR2, H2BC5, STC2, JADE3, INHBE, POU2AF1, RFTN1, HDAC9, IGF2BP3, EFNA1, LAMP1, SHB, PPP1R15A, MSLN, MT1X, CAPG, CRP, FBP1, CXCL13, NAV2, RGS1,
SGCE, STEAP3, KRT7, SELE, IFI44L, AMDHD2, BIK, DUSP5, CYP4B1, VNN1, AKAP12, ZNF331, RRBP1, LYPD1, SLC38A1, FGA, ANXA4, PLBD1, BRD4, PPP1R3C, SCPEP1, ALB, PELI1, CDKN1A, SH3TC1,
DCX, RRAGC, BTG3, FOLR1, CRYBG1, UPP1, OSBPL9, COL9A2, APBB2, HOMER1, POLR2D, SUSD5, RRAS2, HERC5, RELB, SP100, PTGER4, CRYAB, BBOX1, VAMP8, ADIRF, GLS, MAP4K4, SOX11, LCP1,
SWAP70, H2BC12, AKAP8L, TIPARP, AMOTL2, PENK, CTSD, GSDME, STAT1, SMCO4, TACC2, HAMP, CCL5, PFDN2, GLDC, CDS2, PMAIP1, KRT23, SCGB2A1, MFAP3L, SRPX, KRT5, NPC1, CHST15, NRIP3,
CHI3L1, SARS1, BIRC3, BCL3, ZC3H12A, SCUBE2, SLC43A3, PARP12, GABRP, NVL, POSTN, TRIB3, FADS3, VCAM1, EPHA2, SEMA5A, CEBPG, EMP1, IFIT3, DIPK1A, DNAJC2, MOSPD1, ZBTB10, ANKRD11, PITX3,
TIMP2, IFI44, EHD1, TNFSF10, C1orf54, DKK1, NOTCH1, SOAT1, ELF5, GOLGB1, ARHGEF7, IER3, HSPA2, RADX, RUNX3, A2M, SULT1C2, DPYS, IFRD1, KLK5, IGF2BP2, TPST2, AREG, FN1, MAP9,
CRABP1, NPR1, RALA, BHMT2, HERC6, TM9SF3, SMAD3, ALOX15B, PTHLH, CCDC198, GRWD1, ANO1, EIF5B, SERTAD2, CCL20, PPFIBP1, INAVA, ARL4A, PON3, TNFRSF21, ZC2HC1A, JUNB, CXCL10, CTSA, WBP4,
PLAAT3, SUPT5H, CLDN5, UBE2L6, TSPO, IGF2R, SMAD7, KMO, WWC1, PTK2B, C9, HTRA1, LTBP2, GBA1LP, KCTD12, RND3, ALDH8A1, JMJD6, IRF7, DMTF1, ADO, ARHGDIB, AMIGO2, FAIM, COL4A1

Decreased expression (250):
SELENOP, PLA2G2A, TFF3, CASP2, MAP7, PRDX2, TFF1, RPS4Y1, IGFBP5, F13A1, ARPP19, NUSAP1, KDM5D, PLN, TGFBI, PRKAR2B, PCLAF, ZNF652, PTPRN2, LGR5, TSPAN13, AGR2, SCD5, COQ8A, OLFM1,
LYZ, ALDH3A1, REG3A, CST3, C1QTNF3, SLC44A4, IGFBP2, GALNT12, DMBT1, GRIA2, DCK, PTK2, CPA3, TMT1A, CEACAM5, TSPAN7, AKAP7, EIF1AY, CADM1, PRC1, NTS, EEF1A2, OPHN1, ACSL5, ECI2,
GSTA4, IMPA2, HBB, SLC25A37, EPHB2, DEFA6, HS3ST1, SORD, CDKN3, S100A9, REG1A, CD99, KIF20A, RPS6KA5, NRN1, SRP9, GUSBP3, PPA2, HOXC6, NDUFB6, TNNT1, SLN, GUCY2C, B3GNT1, COLEC12,
SERPINE2, PLTP, TMEM14B, MS4A6A, ELP1, SPARCL1, PDLIM3, CENPX, PTTG1, FCGR3B, ACTN2, TNC, BANK1, P2RY14, FGF13, SERPINF1, MMP12, TBX3, CCNA2, RACGAP1, RAB25, MSRB2, GNG10, UBE2E1, DUT,
LYVE1, DEFA5, ACTB, HOPX, COL4A5, SLC26A2, CDC42EP4, MYOT, AMD1, RNASE1, TMEM158, RHOA, CNTN1, ASPM, ENO2, FXYD3, CLCA1, SFRP1, AMT, MAP3K5, PGM1, ATP10B, GMDS, SERPINB6, ICMT,
NPY, MAGEA3, ESRP1, CTNNB1, ENO3, RCN2, SPTSSA, PPP3CA, GRHL2, PYGM, ITGB3BP, DMAC2L, SPINK4, SLC2A4RG, SLC39A6, ACP6, MAP2K6, MMP11, TPM3, HNRNPL, GLUL, TOP2A, RSL24D1, RPA3, REG1B,
CHGB, TLCD3A, DHCR7, ACYP2, NQO2, ASF1B, ZBTB18, NME4, TCIM, NHERF1, MAOA, AKR1C3, MSX1, MYL6B, ATP8A1, SIAH2, CD209, RBFOX1, OLFM4, CASP7, THOC7, CDK2AP1, MXRA8, TSPAN6, TMPRSS4,
NRGN, SDC2, BIN2, S100A2, TYRO3, CD302, TCN1, ABCA8, ADI1, CSRP3, CDC20, CKS2, EMID1, PNISR, MRPL42, TPD52L1, IARS2, PBK, LUC7L3, GTF2H5, CHN2, RNF144A, TXNIP, HDAC4, CADPS2,
GSTT2, COMMD10, CCNG1, MB, CCR1, HOXA10, GPA33, MYL1, UPK1B, CNR1, MRPS33, PKM, GPRASP1, CILP, FASN, AP1S2, PRR11, HMGB2, HMGB3, PRIM1, ALDH3A2, CAMKK2, NDUFB1, RDH11, ACYP1,
HSDL2, EIF4B, HEPH, GET1, ATP2A2, BAG2, TSPYL1, BIRC5, C11orf21, VSNL1, CA9, NDUFB3, ATP5IF1, PSRC1, MYL2, MGST2, TTN, ZNF106, MAB21L2, LPAR1, SELL, ADCY1, GCNT1, NR2F2, GCK

Set: TCL1A
T-cell leukemia/lymphoma 1A. Overexpression of the TCL1 gene in humans has been implicated in the development of mature T cell leukemia, in which chromosomal rearrangements bring the TCL1 gene in close proximity to the T-cell antigen receptor (TCR)-alpha (MIM 186880) or TCR-beta (MIM 186930) regulatory elements (summarized by Virgilio et al., 1998 [PubMed 9520462]). In normal T cells TCL1 is expressed in CD4-/CD8- cells, but not in cells at later stages of differentiation. TCL1 functions as a coactivator of the cell survival kinase AKT (MIM 164730) (Laine et al., 2000 [PubMed 10983986]).[supplied by OMIM, Jul 2010] (NCBI Entrez Gene Database, 8115)
Link: https://ncbi.nlm.nih.gov/gene/8115
